Up-regulated Genes In Cerebellum Of N171-82Q Mice GSE107613
Homo sapiens, Enrichr library HDSigDB Human 2021

Study: GSE107613
Set type: gene signatures collected for Huntington's disease research
Resource: https://www.hdinhd.org/

Genes (61):
- AFF2 (ALF transcription elongation factor 2)
- ANKDD1A (ankyrin repeat and death domain containing 1A)
- ANKRD44 (ankyrin repeat domain 44)
- ANO5 (anoctamin 5)
- ASCC2 (activating signal cointegrator 1 complex subunit 2)
- ATAD2B (ATPase family AAA domain containing 2B)
- BRINP3 (BMP/retinoic acid inducible neural specific 3)
- CACNA2D1 (calcium voltage-gated channel auxiliary subunit alpha2delta 1)
- CDH10 (cadherin 10)
- CSMD2 (CUB and Sushi multiple domains 2)
- CSMD3 (CUB and Sushi multiple domains 3)
- DSCAM (DS cell adhesion molecule)
- EPHA5 (EPH receptor A5)
- EPHA7 (EPH receptor A7)
- EPS8 (EGFR pathway substrate 8, signaling adaptor)
- ERBB4 (erb-b2 receptor tyrosine kinase 4)
- FGF5 (fibroblast growth factor 5)
- FSTL5 (follistatin like 5)
- FXYD6 (FXYD domain containing ion transport regulator 6)
- FXYD6P3 (FXYD domain containing ion transport regulator 6 pseudogene 3)
- GPRIN3 (GPRIN family member 3)
- IGSF10 (immunoglobulin superfamily member 10)
- KCNK2 (potassium two pore domain channel subfamily K member 2)
- LGR5 (leucine rich repeat containing G protein-coupled receptor 5)
- LRP1B (LDL receptor related protein 1B)
- LRRC7 (leucine rich repeat containing 7)
- LURAP1L (leucine rich adaptor protein 1 like)
- MAL2 (mal, T cell differentiation protein 2)
- MARCKS (myristoylated alanine rich protein kinase C substrate)
- MEG8 (maternally expressed 8, small nucleolar RNA host gene)
- MINAR1 (membrane integral NOTCH2 associated receptor 1)
- MNDA (myeloid cell nuclear differentiation antigen)
- MUC15 (mucin 15, cell surface associated)
- NECAB1 (N-terminal EF-hand calcium binding protein 1)
- NFYA (nuclear transcription factor Y subunit alpha)
- NLGN1 (neuroligin 1)
- NOL4 (nucleolar protein 4)
- NRG3 (neuregulin 3)
- NSG2 (neuronal vesicle trafficking associated 2)
- OPRL1 (opioid related nociceptin receptor 1)
- PARVA (parvin alpha)
- PCDH11X (protocadherin 11 X-linked)
- PCDH11Y (protocadherin 11 Y-linked)
- PCDHB2 (protocadherin beta 2)
- PDE3A (phosphodiesterase 3A)
- PLPPR1 (phospholipid phosphatase related 1)
- PPP1R14C (protein phosphatase 1 regulatory inhibitor subunit 14C)
- PRDM8 (PR/SET domain 8)
- PRNP (prion protein (Kanno blood group))
- PYHIN1 (pyrin and HIN domain family member 1)
- RGS9 (regulator of G protein signaling 9)
- RIT2 (Ras like without CAAX 2)
- SCN3B (sodium voltage-gated channel beta subunit 3)
- SDK1 (sidekick cell adhesion molecule 1)
- SFRP4 (secreted frizzled related protein 4)
- SLC44A5 (solute carrier family 44 member 5)
- SLITRK3 (SLIT and NTRK like family member 3)
- SYNC (syncoilin, intermediate filament protein)
- SYNDIG1L (synapse differentiation inducing 1 like)
- SYNPR (synaptoporin)
- TRPC6 (transient receptor potential cation channel subfamily C member 6)
